Gene set: BRD-A62809825_-666_HT29_6.0_h_10.0_um
Species: Homo sapiens
Database: Harmonizome dataset LINCS L1000 CMAP Signatures of Differentially Expressed Genes for Small Molecules
Set type: small molecule perturbation
Association: gene-small molecule associations by differential expression of gene following small molecule perturbation
Measurement: gene expression by L1000 assay

Increased expression (21):
- KCNK1 (potassium two pore domain channel subfamily K member 1)
- ELOVL5 (ELOVL fatty acid elongase 5)
- MANF (mesencephalic astrocyte derived neurotrophic factor)
- EDEM1 (ER degradation enhancing alpha-mannosidase like protein 1)
- CD24 (CD24 molecule)
- S100A14 (S100 calcium binding protein A14)
- HMGCR (3-hydroxy-3-methylglutaryl-CoA reductase)
- ARMCX3 (armadillo repeat containing X-linked 3)
- KRT5 (keratin 5)
- TRIB3 (tribbles pseudokinase 3)
- JAG1 (jagged canonical Notch ligand 1)
- SYBU (syntabulin)
- PTGS2 (prostaglandin-endoperoxide synthase 2)
- ATP2B1 (ATPase plasma membrane Ca2+ transporting 1)
- INSIG1 (insulin induced gene 1)
- MIR22HG (MIR22 host gene)
- VEGFA (vascular endothelial growth factor A)
- CSTA (cystatin A)
- SLC7A11 (solute carrier family 7 member 11)
- GARS1 (glycyl-tRNA synthetase 1)
- SLC2A3 (solute carrier family 2 member 3)

Decreased expression (4):
- 1060P11.3
- CXADR (CXADR cell adhesion molecule)
- TSPAN4 (tetraspanin 4)
- CDC25B (cell division cycle 25B)
